Gene list: Alkbh5 Actinomycin Different Time GSE144959 1
Species: Homo sapiens
Database: Enrichr library RNAseq Automatic GEO Signatures Human
Study: GSE144959
Set type: genes differentially expressed between conditions of a GEO RNA-seq study

Up-regulated or higher (250):
AMZ2P1 CLEC12B ANKRD44 MFSD2A ALKBH5 PHF11 TTLL4 CCNG1 PALS2 HSPA1B GOLGA4 ANKZF1 CCDC88A ENO2 ZUP1 BLTP3B ZNF160 ANKRD37 CD55 ZDHHC2 CENPH RP11-283C24.2 ALG9 IQGAP3 RBM43
CREBRF TMEM154 COLQ ADD3 IGF2BP2 SMIM13 AZI2 RP11-22B23.1 PIK3C2A FBN1 BASP1 DYM EPG5 CXCL2 SMKR1 MXI1 ALPK1 PHF10 KDM3A FAM27B POC1B HAUS4 CUX1 UHMK1 KCNJ5-AS1
SEPTIN8 ACTMAP AKAP10 BNIP3L ZMYM2 PHF21A STAG2 FBXO7 STC1 PRR11 YEATS2 AGO4 GAB2 PEX2 MZT1 NR1D2 PARP16 APLN RALB BNIP3P1 RCOR3 ELK3 CDK5RAP2 SYCE2 CCDC7
C5 DOCK11 SPOPL RP11-632K20.7 LIMD1 HELZ SPP1 FANCI CORO1C TIAL1 DNAJC1 NUCKS1 SH3BP5 EIF4A2 MID1 ZNF395 PRPS1 USP28 GPR183 CTD-3092A11.1 SLC20A1 MAPK6 KNTC1 PCM1 DENND5A
POLI EAF1 CCDC28A STARD10 SPAG5 ZBTB43 FLCN IQCB1 RRN3P2 CDADC1 MTHFD1L NEDD4L BNIP3 NPHP3 SENP7 C16orf96 MARK3 GPSM2 NCOA4 FCGR2B HERC1 KLHL5 SEC24C PDK1 POT1
RIPK2 ZNF76 RNMT ADAT2 POFUT4 RP11-705C15.2 EXOC4 ZGRF1 TMEM18 TRMT11 TNIP1 ATF2 MBTD1 PPP1R15A DLL1 IQGAP2 SLC39A11 RUFY1 BUB1B LRG1 POLR1D TAF1D LONRF3 OSBPL9 CREM
HSPA7 TFDP2 ADM CTNNB1 SDAD1P1 ME2 PIGA GAS2L3 TENT4A AL109923.1 PTBP2 TMEM268 HAUS6 ARHGAP19 CD109 OFD1 AL590235.1 CARF HSD17B11 GATA2 NDRG1 PPFIA4 SEMA6B SLC25A36 ATRX
VEGFA MTFP1 RP3-342P20.2 RCCD1 SUCLG2 PATL1 PLD6 RBPJ FCGR2C PPIL3 SLC2A1 LHX6 CLK1 TAF1 PDK3 CRYZL1 THRA DARS1 TNNT3 MPG ZBED6 GBE1 CASC3 DOP1B PKD2
HSPA6 ACO2 MPHOSPH9 LMO7 CCNG2 DDB2 OVOS2P ACBD5 RAD51B P4HA1 MTMR3 PAG1 GPR146 TBC1D5 RHEB ERO1B ZNF558 GNPAT HP1BP3 ICE2 HK2 CNTNAP3 ATP8A1 RP11-437B10.1 SDHAP1
GALK2 SHOX2 PCGF1 NTAQ1 SPDL1 SLC25A40 MANBA ERRFI1 ERO1A DPYD DDHD2 HSPA1A PTTG1 EMC9 NSD2 CEP290 LTA4H DDX12P MAP3K15 WSB1 PDXDC1 AK4 HACE1 AC004381.6 PLA2G4A

Down-regulated or lower (250):
ABCA1 ABCA13 ABCC10 AC073621.2 ACTL8 ACTR1A ACVRL1 ADGRE3 ADGRG5 ALDH1A1 ALOX12 ANGPT4 ANKRD13D AP5S1 APOL2 ARHGEF19 ARMC5 ASPNAT ATAD3A ATAD3B ATG2A ATP10D ATP13A2 AURKAIP1 BATF3
BICDL1 BRD3OS C1orf226 CACFD1 CACNA2D2 CAMP CASK CASKIN2 CC2D2B CCL26 CCND3 CD160 CD2 CD209 CDKN1A CEACAM6 CES2 CHPF CHPF2 CHST2 CLEC3B CLEC5A CMA1 COL4A1 COL4A2
CORO2B CPB2 CPM CPPED1 CPXM1 CSF1R CTD-2583A14.11 CTNNBIP1 CTNS CTU2 CX3CR1 CXCR2 CYB561D2 CYP2S1 CYP4F12 CYP4F3 DAB2IP DBN1 DCSTAMP DEFB1 DHDDS DHRS9 DNAH10 DYNC1I1 DYNC2I2
DYNLT1 ELAPOR2 ESRRA FAIM2 FAM219A FAR2 FARP1 FASN FEZ2 FHOD1 FPR1 FUT7 GASK1B GCDH GDAP1 GLI2 GMPR GPR141 GPR55 GPRIN1 GRIN3A GRK5 GVINP1 H2AC6 HECTD3
HELZ2 HGH1 HK3 HYAL3 ICMT IKBKE IL2RB IL4I1 INCA1 IRF8 ISG20 ITGA5 ITGA9 JCAD JPH4 KCNH4 KRT80 LGALS12 LGALS9C LHFPL2 LILRA5 LILRA6 LILRB2 LILRB5 LIMA1
LOC102723475 LTB4R MAGEH1 MANF MAP3K11 MAP3K6 MARCKSL1 MAT1A MDFI MEIS3 MLXIP MRPL41 MRPL49 MS4A7 MSTO1 MYO7A MYOF NAA40 NCEH1 NDFIP2 NECTIN2 NFAM1 NKAIN1 NMNAT2 NOL3
NOX5 NPAS4 NR5A1 NUDT22 NWD1 OLIG1 OPRK1 PCDH12 PCNX3 PGP PLEC PLEKHA8P1 PLXNA2 PLXNC1 PNPO PPP1R18 PRSS36 PTPN7 PYCR3 PYHIN1 RAB5C RAB5IF RADIL ROPN1L ROS1
RP11-342M3.2 RP11-544O24.2 RP4-576H24.2 RP4-576H24.4 RP4-669L17.8 RRP9 S100A8 SCAMP5 SDF2L1 SDSL SHE SIGLEC1 SIGLEC14 SIRPB1 SIRPB2 SIRPD SIX5 SLAMF1 SLC12A9 SLC25A20 SLC25A22 SLC27A4 SLC2A6 SLC38A7 SLC52A2
SLC67A1-AS SLC67A2 SLC6A11 SLC9A1 SLIT1 SMIM3 SPATA12 SPTA1 SPTSSA ST3GAL5 ST6GALNAC4 SULT1C2 SV2B SYNPO TANGO2 TBX1 TFEC TGFA TGM4 THBS2 TMCC3 TMEM86A TMIGD3 TMT1B TP53INP2
TPBG TPM4 TRADD TRAK2 TREM2 TRGC1 TRGC2 TRIM29 TRPC2 TRUB2 TSC22D4 TST TWF2 UNKL VCX VCX3A VPS33A VPS9D1 VSIG4 VSIR WNT5B ZBTB47 ZMAT3 ZNF514 ZNRD2
